Organism: Homo sapiens
Source: Harmonizome dataset LINCS L1000 CMAP Signatures of Differentially Expressed Genes for Small Molecules
Set type: small molecule perturbation
Association: gene-small molecule associations by differential expression of gene following small molecule perturbation
Measurement: gene expression by L1000 assay

Increased expression (28):
1060P11.3, AKR1B10, AKR1C1, AKR1C2, AKR1C3, BTG1, CD44, CD74, CD99, CITED2, DEPP1, DHRS3, FAM117A, G6PD, GPATCH8, HOXB2, KDM3A, LTF, MXI1, MYC, ORAI3, PBX1, RGCC, S100A7, S100A8,
SAT1, TACSTD2, TXNIP

Decreased expression (23):
HSPA1A, PTGDS, C6orf62, FABP1, TXNDC9, ARPC5L, MFHAS1, PPIF, PAK1IP1, TFPI2, IDI1, RBM34, HSPH1, GALNT3, DNAJA1, GPRC5A, SFPQ, HSPA8, DUSP7, PHLDA2, DNAJB1, UFM1, PPP3CA

Gene set: BRD-U44700465_-666_MCF7_6.0_h_10.0_um
